GRWD1
Homo sapiens, CM4AI KOLF21J CRISPRi Gene Perturbation Atlas, Harmonizome

Up-regulated genes (308):
ZFP28, CLDN12, ZAN, CCDC22, OR9Q1, NODAL, CPZ, DEPDC7, CES3, HSPB8, GRAP2, HFE, MYO7A, SMIM18, NOS3, ALOX15, STAP1, TNN, SLC22A14, FEM1A, GOLGA8R, RUBCNL, BST1, BTBD1, LIPA,
TNFRSF13C, HRH4, IFT74, EPHB3, TMOD1, HSF4, EIF4E1B, SEL1L2, PLCXD2, VN1R2, UAP1L1, TTC19, PRXL2A, ZHX1, PDXP, SFN, SH2D2A, ZNF281, SLA2, ARL17B, MYEOV, INHBE, PANO1, CA7, FRAT1,
CD36, CD300A, SSC5D, MTHFD2L, UTS2, UGT2B7, EFCC1, GABRG1, LIPH, GPR75, TMEM86B, MYCN, CCDC163, SLC35D3, ERFE, FGR, TEF, GNG5B, CNTD1, FKBPL, TRPM1, TCF15, SPOCK1, HMX1, TTC22,
ASF1A, SPATA32, TCAP, PURA, AQP4, POU4F1, FRG2C, FAM156A, ANGPTL4, ULBP3, CFAP36, TTC39A, LRRC75B, TNFAIP6, UBE2L5, NPPA, POLR3D, RPL3, RIBC2, RSPO3, GPRASP3, CPA2, ZC3H12A, MANBA, KLLN,
GSKIP, SH3BGRL2, SH3TC2, HPR, EFCAB5, PTGER2, SMPDL3A, ADAM33, MIOX, FAM222A, RTF1, ITGA2B, AIFM3, HCN3, AKAP14, RUSC2, AGBL2, OR7A10, NFIX, LCAT, ERVW-1, EXOSC2, ZNF324B, MAT1A, KLHL10,
PNMA3, OR7D2, C7orf78, CRB3, FNDC5, PIP4K2B, TMEM81, C1QTNF12, CXorf58, NYX, KRTCAP3, SLC6A3, DMP1, OR52N2, KLF5, OCSTAMP, NEK1, BCL2, AP1S3, GTF2A1L, OR2F1, SFRP4, ADAM8, SSTR5, HCRT,
ZFAND6, ITLN2, SOX21, NCCRP1, CRYAB, RAVER2, NPAP1, CNR1, EBF3, WASHC4, PLCZ1, TRAPPC13, DLEC1, GLIPR1L1, CD6, ARSI, TENT5C, NPHS2, SPAG4, AKAP8L, PIGM, TMEM88, SPEG, H3C4, ICAM3,
CARD9, VSIG1, ETV3L, F7, PAQR5, CCDC194, SFRP5, MAGEL2, PRSS21, CLEC4C, PARVG, ALOXE3, MAD2L1, GARIN1A, ANKRD61, TAC3, NAT16, OTP, RTN1, PTPRQ, CFAP157, GALR3, NLRC3, CSNK1G2, PLET1,
NADK2, PGR, ARAP2, CCR9, TNFRSF25, EXOSC7, HRCT1, KY, F5, APOH, FBXO4, ASB8, BHMT, MAEL, ZNF514, TAF9B, FKBP1C, GMFG, FBLL1, DIO1, DNAJC12, NOTCH2NLR, TMPRSS4, ID4, SPATA25,
FBXL14, PGAM2, TNFAIP3, SMOC1, SLC10A6, CYB561D1, LONRF2, HYAL3, USP44, NECTIN4, ABTB3, ATP8B4, OBSL1, PCDHB10, TIGD2, OPN1SW, KIF21B, RUMY1, NFAM1, ZNF582, MYL11, CABCOCO1, HSD11B1, PRM1, DUSP26,
VEGFC, TRIM54, IFI35, MED11, ADGRF5, CRYBA4, VEGFA, DCLK3, GOLGA8B, WDR97, MITF, LGALS7B, PLK3, SULT1A2, OR2A12, TSPAN18, COL28A1, DNAJA4, SNW1, TOMM40L, GSG1, SERTAD4, WDR83OS, HCST, PRR29,
POPDC1, ADAM11, IZUMO1, MS4A7, DAZAP2, MIP, SEMA3G, YWHAZ, COMMD3, MAEA, CNTFR, APCDD1, H2BC26, DAPP1, CALML6, ABCA9, SPPL2A, SCUBE2, LHFPL7, INHBA, KLF2, NXNL2, GPR179, PNMA6F, C12orf42,
PDCD5, TMX3, TMEM200C, FOXA1, EGFLAM, PRTN3, FAM81B, TUBB8
